Gene set: LJP007 HA1E 24H-XMD-885-10
Species: Homo sapiens
Database: Enrichr library LINCS L1000 Chem Pert
Set type: genes differentially expressed after treatment with a drug or compound
Resource: https://clue.io/

Up-regulated or higher (71):
ADH1B ADI1 AKR1B10 ARHGEF12 ASMTL ATF3 ATP1B3 BNIP3L BTG1 BTG2 CCNG2 CD36 CDKN1A CHGB CHRDL1 CPNE3 CREM CYFIP2 DDIT4 DDX3Y DHCR24 DNAJB9 DUSP4 EIF1AY FDFT1
FYN GDF15 GNB5 GPNMB H1-2 H2AC6 H2BC12 H2BC12L HOXA10 HOXA5 IDI1 IFT25 INSIG1 JAK1 KDM5D KIF2C LBP MSMO1 NCOA1 NR4A2 POR PTP4A1 RETREG1 RGS2 RPS4Y1
RPS6KA1 SAT1 SCD SCNN1A SELENOP SETBP1 SIK1 SKAP2 SLC1A1 SLC2A3 SMAD3 SQSTM1 STXBP1 TM7SF2 TPD52L1 TSPAN1 TXNRD1 WASHC4 WDTC1 YPEL5 ZNF331

Down-regulated or lower (113):
ABCE1 ACTG2 AK4 ANP32A ANXA6 ARHGDIA ARHGDIB ARMCX6 AUTS2 AZGP1 BCAT1 BZW2 CCDC86 CCL2 CCNA2 CD44 CD58 CDC42EP1 CDC42EP3 CLEC7A COL6A1 COL6A2 CRISP3 CST1 CX3CL1
CXCL1 CXCL10 CXCL11 CXCL12 CXCL8 CXCL9 DKK1 DLK1 DOCK10 DPYSL3 EDN1 EFS EGF ELF5 ENG ENO1 F2RL1 FKBP11 FOSL1 FXYD5 GALNT6 GBP1 GGH GIMAP4 GPR171
GRB10 ICAM1 IDO1 IFI44 IGF2BP3 IGFBP3 IGHM IGL IL7R JMJD6 KRT14 KRT17 LOC388796 LOX MAD2L1 MARCKS MBNL1 MGAM MGLL MLPH MOK MPO NAV2 NFKBIA NIBAN1
NPM3 OXTR PEA15 PIP PLK1 PODXL PRSS23 PSMB8 PSMB9 PTX3 PYCR1 RAD23B RFTN1 RGS4 RRP12 S100A11 S100A2 SERPINB2 SERPINE1 SFRP1 SLAMF8 SLC35F2 SNAI2 SPATS2L STC1
TAGLN2 TGFB1I1 THY1 TIMM9 TNFAIP2 TPM1 TSPAN4 TSPAN7 TSPO UBE2C WARS1 XIST YWHAE
